Organism: Mus musculus
Source: Enrichr library SysMyo Muscle Gene Sets
Set type: genes differentially expressed in disease samples or models against controls
Resource: http://sys-myo.rhcloud.com/

Down-regulated or lower (109):
Larp4b, Sspn, Cpe, Prkab2, Zhx2, Dcun1d1, Ccdc50, Exd2, Ank1, Cited4, Aldh5a1, Sms, Tob1, Prkag3, Mylk4, Calm3, RP23-449F12.8, Pla2g7, 3000002C10Rik, Cetn2, Snhg14, Ube2l3, Ak1, Golga7b, Smarcd3,
Kcnb1, Alas2, Alpl, Dpy19l4, Rasgrp3, Cryz, 1700066M21Rik, Asb18, Polr3k, Fam78a, Plpp7, Kcnj8, Arhgap20, Rdx, Ighg2c, Gm11266, Sec22c, Efhd1, Gm43653, Extl2, Parm1, Trim7, Dnajc12, Cxxc5, Sypl2,
Mrtfa, Cd248, Nap1l3, Crybb1, Galnt1, Myo5c, Cd200, Vasp, Egflam, Bhlhe41, Ky, Ssx2ip, Gpd1, Htra1, Vil1, Kansl1l, Smco4, 6430571L13Rik, Cisd3, E130308A19Rik, Atxn1, Nipa2, Bace1, Cadm1, Itm2a,
Pds5b, Tppp3, Krt222, Fundc2, Ecm2, Gm43268, Kcng4, Gsta4, Cep20, Lrrc38, Sall4, Paqr7, 5730455P16Rik, Bcl6b, Camk2g, Gm11451, Pebp4, Fbxw7, Fgfbp1, Cul3, Prkaca, Sack1d, Cebpzos, Tmem107, Alkbh5,
Micu3, AI464131, Pcsk6, Aip, Ube2d1, Capza2, Pias2, Cnep1r1, U2af1l4

Gene list: MGS1462 Murine skel musc pan PPAR agonist 20mgkg v untreated GSE31561
Study: GSE31561
